# Modules coexpression enrichment differential analysis, PMC6787516 (Table1)

Organism: Homo sapiens
Source: Enrichr library Table Mining of CRISPR Studies
Set type: hits from tables of published CRISPR screens

Genes (10):
- BCL3 (BCL3 transcription coactivator)
- BIK (BCL2 interacting killer)
- CHRNA1 (cholinergic receptor nicotinic alpha 1 subunit)
- GCNT3 (glucosaminyl (N-acetyl) transferase 3, mucin type)
- PLA2G2D (phospholipase A2 group IID)
- PLAUR (plasminogen activator, urokinase receptor)
- SDHAF2 (succinate dehydrogenase complex assembly factor 2)
- SLC25A33 (solute carrier family 25 member 33)
- TEKT4 (tektin 4)
- TRIM63 (tripartite motif containing 63)

Study: PMC6787516
